Data Tumor Budding Center GSE137203 1
Homo sapiens, Enrichr library RNAseq Automatic GEO Signatures Human

Study: GSE137203
Set type: genes differentially expressed between conditions of a GEO RNA-seq study

Up-regulated or higher (250):
EID3, CHADL, SH3YL1, KCTD21, ZNF76, SLC16A9, CASTOR1, PKNOX2, HSPA12B, ARFRP1, INTU, HDAC4, GID4, CFAP54, TMEM198, TAS1R3, PLCG2, TRIB1, DIP2C-AS1, NFE2L2, BIRC3, FBXO48, CDHR5, PAQR8, FAM131A,
PIM3, TMEM8B, HTRA1, GK, KRT8P12, TSNARE1, COL11A2, CAPN12, SLC11A2, PLLP, MBD6, ENPP7P12, HIVEP2, BBC3, JRKL, SPECC1L-ADORA2A, IQCN, ZNF267, RP1-283E3.4, TNFAIP3, H1-4, IRAK2, C7orf25, PEAK3, IFT27,
TMCC3, MADCAM1, ULK1, SPRY2, ELOA3DP, ZBTB7B, GPR157, CDKN1A, SH3D19, DDX39BP2, PHLDB2, LRSAM1, SUSD6, TTLL1, RRAD, WNT2B, RP11-949J7.8, ELOA3P, PAFAH2, FAM86C2P, TPPP, PLEKHF2, AHR, SLC25A21, JUND,
NBPF19, SLCO3A1, AP000769.1, STUM, CCDC66, FEZF2, FAM8A1, MBP, RPAP2, GTPBP1, FAM186A, TRAF1, MGRN1, ZMAT1, ZFHX3, CEP295NL, MIMS2, PKD1L1, CXCL2, PIGZ, LURAP1L, C22orf23, NLRC5, NRSN1, H2AC11,
NDRG4, ZC3H12C, PPIAL4G, REL, RP11-124L9.2, LRRC4, CPEB2, IGSF9B, TCEA2, TSPYL4, DNAAF9, NAPRT, AC010970.2, ARMH1, H3C2, HSPH1, DNM1P51, BAIAP2L2, MXRA8, ZSWIM6, FAM234A, ARHGEF2, SLC4A5, FOXJ2, C4A,
MYBL1, CDYL, ZFP41, MUC5B, ITPRIP, RP11-500M8.7, ZNF750, RP11-1023L17.2, IQCH, ZNF281, CCDC191, WHRN, RAG1, YJEFN3, DNAH17, SOD2, ARL4C, RELB, LYRM9, CYP2W1, GPR135, HSPA1B, GNAL, FLRT1, IL1B,
FOSB, STARD13, SMIM8, ARHGAP35, SLC35E4, ZFP36L1, ZFP62, CCDC92, GPATCH8, HOMEZ, PERM1, KRT10-AS1, TEX101, TMCC2, RXRB, REPS2, EPS8L1, PABIR3, RP11-295K3.1, LA16C-306E5.2, TPRA1, NGF, TMEM42, E2F7, ANKRD30BL,
HBEGF, ETS2, AL589743.1, KCNG1, ZFP36, HLA-V, PDGFB, ANKRD27, GATAD2B, GEM, IRGQ, TGFB2, HTR1D, AKIRIN2, KLF15, LYST, RP11-188C12.2, DUSP8, CTSH, FILIP1L, SPATA7, CDR2, FA2H, IL6, AMH,
CSF2, MMP23B, KCNV1, TXNIP, LLNLR-304A6.2, FGF22, SCUBE3, CXCL8, SLC25A29, PATE4, DUXAP9, MAK, TUFT1, KLF4, CD22, ZNF697, MTURN, ZBED8, PDE7B, SLC4A4, CEACAM19, HSPA1A, HSPA6, AC234582.1, WDR5B,
CCDC122, PPEF2, FLYWCH1, WDR31, MSLNL, RP11-749H20.3, ABTB2, INHBA, CEP19, NOXRED1, RP11-460E7.8, DSEL, DUSP10, JADE3, ZSWIM4, MGST1, CYP2F2P, FAM228B, BCAN, ATXN7L3B, LCA5, SLC4A7, MUC6, FBXW8, SESN2

Down-regulated or lower (250):
ABI3BP, AC009133.22, AC012314.1, AC012314.2, AC012314.3, AC012314.4, AC012314.5, AC012314.6, ACAT1, ADAM10, ADAM19, ADARB1, AGRN, ALDOA, ANGPTL4, ANP32A, ANXA2, APLP2, APRT, ARL6IP4, ASXL1, ATP5F1D, ATP5PB, ATP6AP2, ATP6V1A,
BCAR1, BCHE, BCKDK, BECN1, BLOC1S1, BZW1, CA9, CALM2, CARNMT1, CASP3, CBFB, CBLN2, CCN2, CD68, CDC42EP5, CDCA7L, CEP170, CHSY1, CIAO2A, CLSTN1, CMAS, CMPK1, CNOT7, CNTF, CNTNAP1,
COCH, COL12A1, COL6A3, COPB2, COX7A2, CTC-487M23.8, CTD-2318O12.1, CTR9, CTSB, CXXC1, DCTD, DDX39B, DDX41, DNPH1, DPYD, EFEMP2, EIF4A3, ENO1, ERLIN2, ERRFI1, FAM162A, FBL, FBLN1, FBN2, FKBP10,
FLNA, FN1, FSTL1, FTSJ1, GABRP, GALNT1, GAMT, GAPDH, GBE1, GDI2, GHR, GLIPR1, GMDS, GPD2, GPI, GPX1, GRIN2D, GTF3A, GUSB, GYS1, H2AZ1, HDHD5, HHLA1, HIGD1A, HK1,
HMG20B, HPS5, HSP90B1, HYI, IGFBP3, IMPDH2, IPO5, ITGB2, KDM2B, KHDRBS1, KLF2, KNSTRN, LAMA4, LAMC1, LAMTOR4, LDHA, LGALS1, LMAN2, LOXL2, LRPPRC, LYPLA1, MACF1, MAGT1, MAPK3, MAPK7,
MBOAT2, MBOAT7, MED11, MEST, METAP1, METTL17, METTL26, METTL9, MICAL1, MLX, MRPL17, MRPS12, MTHFD1, NARF, NDUFA12, NIBAN2, NIP7, NLGN2, NME1, NMNAT2, NOL3, NPM1, NT5C, NTM, NUDT15,
NUDT5, OAT, OSGEP, P4HB, PAICS, PDGFC, PDK1, PFKP, PGAM1, PGK1, PHPT1, PLEK2, PLEKHG5, PLOD1, PLOD3, PLPP3, POGLUT3, POLE3, POLR2A, PORCN, POU4F1, PPA1, PPIH, PPIL3, PPP1CC,
PROCR, PSMC5, PTPRD, PTTG1, QARS, RAB27B, RAB3B, RABEP2, RABGGTB, RALB, RELL2, RGPD2, RHOA, RP11-212D19.4, RP11-89K11.1, RP13-582O9.6, RPL7L1, RPN2, RPS27L, RTN3, S100A10, SAP30, SELENOH, SERPINE1, SETD7,
SKIC2, SLC16A3, SLC18B1, SLC44A1, SLC8A1, SLX1A, SMURF2, SMYD2, SNRPF, SNRPG, SNX12, SNX5, SPTLC2, SRGN, SRSF9, SSR1, STK25, SUCLG1, TFAM, TIMM17A, TMED10, TMED7, TMEM178B, TMEM18, TMEM181,
TMEM183A, TMX1, TNFRSF10D, TNFRSF6B, TNNT1, TPI1, TTC3, TUSC3, TWSG1, USP39, VBP1, VDAC1, VEPH1, WDR12, WDR13, WDR55, WDR70, WDR81, WNT10B, WWTR1, XDH, YWHAE, YWHAQ, ZDHHC20, ZDHHC7
